Organism: Homo sapiens
Source: KEA3, kinase perturbations GEO library
Content: genes that change after a single kinase is perturbed (GEO study)

Genes (421):
NR4A2, MBOAT7, SLC35E2B, HSBP1, TENT5A, ACAA2, KRT15, FBXO32, VSIG10L, GPNMB, CRABP2, P3H2, KRTCAP3, KYNU, AKR1B15, TXNIP, DENND11, CD99, CNFN, MGP, RAP1GAP, GSE1, MALL, BCKDHA, GATA3,
CAT, SPTSSA, SCG5, MAFB, TMEM132A, ACSL1, GSTK1, LOC644936, NMB, RHBDF1, SLC44A3, MAPK3, CYP1A1, FAM234A, TLR1, LYPD3, HSD17B2, H2AC20, ELF3, PROM2, SLC67A1, SH3GLB2, TSPAN31, SMIM14, QPCT,
HMGCS2, H2AC19, TBL1X, VGF, HBP1, GDF15, NHERF1, ABCC3, PPIC, DENND2D, H2AJ, PCBD1, TMC6, SLC33A2, MAP1LC3B, PTOV1, UBR5, OAF, SOX4, BTG1, MIR100HG, CD70, GPX2, HTATIP2, PADI4,
NUPR1, NINJ1, CHD9, CEMIP, H2BC5, TMT1A, TNS3, ARK2C, CEACAM6, RNA18S5, SERPINE2, CPA4, PYGB, PRSS8, PKM, PAM, MVP, RBM47, AGR2, MANSC1, SNORA12, MXD4, MSLN, SCARNA9, SEMA6A,
SH3PXD2B, DECR1, TMEM187, SCOC, BAIAP2L2, ATP6V0D1, SLITRK6, S100A9, LPL, TIMP2, LCN2, ANPEP, CST6, BSPRY, H2AC18, HIF1A, MSRB2, LOX, CSGALNACT1, MARCKSL1, UBE2D4, OSGIN2, S100A7, RHBDD2, YPEL5,
SLC25A37, DDIT4L, PLCXD3, KRT80, SEMA3C, HOXA5, S100A4, SIX5, KRT16P2, ZC3H12A, RRAS, TNFAIP2, PI3, TCTN1, POGLUT3, METRN, CHURC1, ERRFI1, SPRR1A, NDRG1, NAT14, ARL14, CLN3, TMEM91, MFGE8,
GNE, PXDN, HES4, HLA-B, CTXN1, PCMTD1, IGFBP3, NME4, AKR1C3, PLAC8, BRI3, CKLF, KLHL22, FBP1, ATOSA, MYEOV, DNAL4, MGMT, EXT1, CYBA, AKR1C2, DECR2, C5orf46, AZGP1, SQSTM1,
PINK1, TMEM139, TP53INP1, CYP24A1, TMEM125, KLK5, CA2, SCPEP1, CA9, CD163L1, SLC38A2, TMEM254, ALDH3A1, NRBP2, NOL3, CELSR3, PAPPA, ADGRF1, IRF2BPL, S100A8, SHROOM3, TCN1, SYNE4, TNFSF9, ALDH3A2,
FOSB, BNIP3L, PITX1, PTGS2, E2F2, NICN1, IGFBP6, PLPP2, PGD, CFD, MFSD1, NUP210, PLXDC2, RHOB, BLVRB, TEAD2, LEMD1, EPHX1, HAGH, BCL6, SERPINA3, TSKU, GLMP, GDPD3, IRX5,
TMEM175, NME3, BHLHE41, BCL3, SLPI, STC1, NAMPT, F12, ASS1, TMEM45A, GLS, AKR1B10, LCP1, PTGES, PTMS, TMEM219, NUCB1, IL6, FTL, XDH, TNFRSF21, PCED1B, ITGB2, COBL, NIPSNAP1,
WFDC2, HOXA9, OXR1, ZNF428, TMEM106B, GABRE, ETFB, HOXA10, CXCL8, SLC9D1, ULK1, ABCC2, RABAC1, CLDN8, VASN, DEFB1, CLCF1, PIR, TRIB2, PON2, IL17C, RPL28, LXN, SRGN, SLC16A4,
LAGE3, MSRB1, ECH1, ALDH5A1, GLRB, CLDN7, CYP4X1, NOX5, TMEM134, CDC42EP4, RNASET2, FTH1P3, BGN, TMEM42, MUC1, EPHX2, MGST2, TST, YPEL3, S100P, NPEPL1, ATP6V1B1, BHLHE40, CFB, FBXL16,
RNF24, NCOA7, RAB26, EPDR1, GABARAPL1, FXYD3, MLLT11, ZFP90, SIDT2, PCSK5, ANKRD33, ACKR3, FUT3, CREG1, TMC4, SPRR1B, ARL6IP5, PFKFB4, RERG, CLDN1, ARHGAP32, LIMCH1, COX7A1, IDH1, RAB40B,
ACOX2, HS6ST2, ZNF83, PSCA, DPP7, KCNN4, ATP5MK, PDGFC, FABP4, CYP26B1, SERPINB4, PDZK1IP1, ITM2C, CDH2, IMPA2, ATP6V0E2, NOTCH3, EMP3, TTYH3, TRAPPC6A, PTK6, TNFRSF11B, CLCA2, WNT5A, SHISA2,
ABCB6, ATP6AP1, NCCRP1, ZNF185, ZFPM1, SPACA6, ESYT2, FTH1, RGCC, CALB2, AKR1C4, VCAN, FHIP2B, SPOCK1, LAPTM4B, CD14, ARID5B, H1-2, COXFA4L3, CTSD, CXADR, PDK4, CTSH, CHCHD10, CEACAM1,
PLOD1, DBNDD1, GCNT3, LY6E, CNKSR3, CPVL, ETFDH, ROS1, RARRES1, AKR1B1, PLAAT3, XIST, WIPI1, TM7SF2, CITED2, KIF13B, GLRX, KRT24, GCHFR, FAP, SAT1, SMIM19, KLHL24, TMEM205, SEL1L3,
GBP2, KCTD13, IDH2, TNC, CHST15, CRIP1, CHMP1B, SNCAIP, PNLIPRP3, CYBRD1, CXXC5, TRIM2, NQO1, SLC16A5, CYP1B1, IFNGR1, CRACDL, ECHDC3, BAMBI, CLIC3, LRP3

Set: CHEK2 KD HUMAN GSE54268 SAMPLE 695
